LJP006 BT20 24H-palbociclib-0.12
Homo sapiens, Enrichr library LINCS L1000 Chem Pert

Set type: genes differentially expressed after treatment with a drug or compound
Resource: https://clue.io/

Up-regulated or higher (68):
- PTPRK (protein tyrosine phosphatase receptor type K)
- LCN2 (lipocalin 2)
- APOD (apolipoprotein D)
- GSN (gelsolin)
- CLU (clusterin)
- S100A9 (S100 calcium binding protein A9)
- FOLR1 (folate receptor alpha)
- IFITM1 (interferon induced transmembrane protein 1)
- ATP2B1 (ATPase plasma membrane Ca2+ transporting 1)
- EPHX1 (epoxide hydrolase 1)
- PRKCD (protein kinase C delta)
- MLF1 (myeloid leukemia factor 1)
- TPD52L1 (TPD52 like 1)
- TOB1 (transducer of ERBB2, 1)
- CFB (complement factor B)
- WFDC2 (WAP four-disulfide core domain 2)
- NQO1 (NAD(P)H quinone dehydrogenase 1)
- YPEL5 (yippee like 5)
- ALDH3A1 (aldehyde dehydrogenase 3 family member A1)
- CXCL6 (C-X-C motif chemokine ligand 6)
- LXN (latexin)
- AKR1C1 (aldo-keto reductase family 1 member C1)
- SELENOP (selenoprotein P)
- SLC46A3 (solute carrier family 46 member 3)
- SORL1 (sortilin related receptor 1)
- SLC6A8 (solute carrier family 6 member 8)
- AMIGO2 (adhesion molecule with Ig like domain 2)
- SLC1A1 (solute carrier family 1 member 1)
- PSCA (prostate stem cell antigen)
- KRT19 (keratin 19)
- LOC100505650
- SPDEF (SAM pointed domain containing ETS transcription factor)
- KRT4 (keratin 4)
- BCL6 (BCL6 transcription repressor)
- DUSP6 (dual specificity phosphatase 6)
- THBD (thrombomodulin)
- GCLC (glutamate-cysteine ligase catalytic subunit)
- ARMCX2 (armadillo repeat containing X-linked 2)
- RPS4Y1 (ribosomal protein S4 Y-linked 1)
- H1-2 (H1.2 linker histone, cluster member)
- CSTA (cystatin A)
- SCNN1A (sodium channel epithelial 1 subunit alpha)
- FAH (fumarylacetoacetate hydrolase)
- UCP2 (uncoupling protein 2)
- HMOX1 (heme oxygenase 1)
- TSC22D3 (TSC22 domain family member 3)
- CYP4B1 (cytochrome P450 family 4 subfamily B member 1)
- ADIRF (adipogenesis regulatory factor)
- ME1 (malic enzyme 1)
- GSTZ1 (glutathione S-transferase zeta 1)
- LPXN (leupaxin)
- SATB1 (SATB homeobox 1)
- SH3YL1 (SH3 and SYLF domain containing 1)
- UGDH (UDP-glucose 6-dehydrogenase)
- ACKR3 (atypical chemokine receptor 3)
- PLAAT4 (phospholipase A and acyltransferase 4)
- VWA5A (von Willebrand factor A domain containing 5A)
- MVP (major vault protein)
- RARRES1 (retinoic acid receptor responder 1)
- GATA3 (GATA binding protein 3)
- SELENBP1 (selenium binding protein 1)
- MEIS1 (Meis homeobox 1)
- BHLHE41 (basic helix-loop-helix family member e41)
- TGFBR2 (transforming growth factor beta receptor 2)
- FCGBP (Fc gamma binding protein)
- SRPX (sushi repeat containing protein X-linked)
- PIP (prolactin induced protein)
- SLC12A2 (solute carrier family 12 member 2)

Down-regulated or lower (120):
ANP32E APOBEC3B ASF1B ASPM ATAD2 AURKA AURKB BIRC5 BUB1 BUB1B CAV1 CAVIN1 CCNA2 CCNF CDC20 CDC25B CDC45 CDC6 CDCA3 CDCA4 CDCA8 CDK1 CDKN1A CDKN3 CENPA
CENPE CENPF CEP55 CSRP2 CTNNAL1 CXCL9 DDAH1 DEPDC1 DLGAP5 DTL ESPL1 EZH2 FANCG FANCI FEN1 FGFR3 FOXM1 GGH GINS1 GINS2 GTSE1 H2AX H2AZ1 H2AZ2 HELLS
HJURP HMGB2 HMMR HPRT1 IGL KIF11 KIF14 KIF15 KIF18B KIF20A KIF4A KIFC1 LBR LMNB1 LMNB2 MAD2L1 MCM10 MCM2 MCM4 MCM7 MELK MKI67 MMP12 MYBL1 MYBL2
NCAPD2 NCAPG NCAPG2 NCAPH NDC80 NSD2 NUSAP1 OIP5 PBK PCLAF PLK1 PLP2 PLS3 POLE2 PRC1 PRIM1 PSRC1 PTMA PTTG1 RACGAP1 RFC2 RFC3 RRM1 RRM2 SMC4
SNAP25 SPAG5 SPC25 STIL STMN1 TACC3 TMPO TMSB15A TOP2A TPX2 TROAP TTK TUBB6 TYMS UBE2C UBE2S UBR7 USP1 YKT6 ZWINT
